Pentamidine (isethionate)_SW1417
Homo sapiens, Harmonizome dataset Tahoe Therapeutics Tahoe 100M Perturbation Atlas

Pentamidine (isethionate) perturbation in SW1417 cell line (Tahoe Therapeutics)

Set type: drug perturbation
Association: gene-drug perturbation associations by differential expression of gene following drug perturbation
Measurement: gene expression by RNA-seq

Increased expression (100):
- FTH1 (ferritin heavy chain 1)
- SEMA3B (semaphorin 3B)
- RPS6 (ribosomal protein S6)
- SLC20A1 (solute carrier family 20 member 1)
- KMT2E (lysine methyltransferase 2E (inactive))
- GOLGA4 (golgin A4)
- MEF2A (myocyte enhancer factor 2A)
- USP3 (ubiquitin specific peptidase 3)
- ZNF292 (zinc finger protein 292)
- RPL14 (ribosomal protein L14)
- ARHGEF12 (Rho guanine nucleotide exchange factor 12)
- RNF145 (ring finger protein 145)
- PPP1R15A (protein phosphatase 1 regulatory subunit 15A)
- CCNL1 (cyclin L1)
- RICTOR (RPTOR independent companion of MTOR complex 2)
- MTMR3 (myotubularin related protein 3)
- SUCO (SUN domain containing ossification factor)
- FAR1 (fatty acyl-CoA reductase 1)
- SBF2 (SET binding factor 2)
- TMF1 (TATA element modulatory factor 1)
- SREK1 (splicing regulatory glutamic acid and lysine rich protein 1)
- TRA2A (transformer 2 alpha homolog)
- MATR3 (matrin 3)
- PNN (pinin, desmosome associated protein)
- RAD23B (RAD23 nucleotide excision repair protein B)
- MXD1 (MAX dimerization protein 1)
- LRRFIP2 (LRR binding FLII interacting protein 2)
- ELF3 (E74 like ETS transcription factor 3)
- ESYT2 (extended synaptotagmin 2)
- KMT2C (lysine methyltransferase 2C)
- PHKB (phosphorylase kinase regulatory subunit beta)
- TBK1 (TANK binding kinase 1)
- RPRD2 (regulation of nuclear pre-mRNA domain containing 2)
- LCORL (ligand dependent nuclear receptor corepressor like)
- MAP4K5 (mitogen-activated protein kinase kinase kinase kinase 5)
- ANO10 (anoctamin 10)
- TMSB4X (thymosin beta 4 X-linked)
- FOXJ3 (forkhead box J3)
- YBX1 (Y-box binding protein 1)
- VEZT (vezatin, adherens junctions transmembrane protein)
- PPM1B (protein phosphatase, Mg2+/Mn2+ dependent 1B)
- UBE2E1 (ubiquitin conjugating enzyme E2 E1)
- RAB6A (RAB6A, member RAS oncogene family)
- ELF2 (E74 like ETS transcription factor 2)
- KTN1 (kinectin 1)
- TLK2 (tousled like kinase 2)
- SLC2A3 (solute carrier family 2 member 3)
- TTC3 (tetratricopeptide repeat domain 3)
- GPR107 (G protein-coupled receptor 107)
- OPTN (optineurin)
- GPBP1 (GC-rich promoter binding protein 1)
- FHIP1A (FHF complex subunit HOOK interacting protein 1A)
- BIRC6 (baculoviral IAP repeat containing 6)
- RPS2 (ribosomal protein S2)
- YTHDC1 (YTH N6-methyladenosine RNA binding protein C1)
- PELI1 (pellino E3 ubiquitin protein ligase 1)
- TM9SF3 (transmembrane 9 superfamily member 3)
- MBOAT2 (membrane bound glycerophospholipid O-acyltransferase 2)
- KDM6A (lysine demethylase 6A)
- OSBPL9 (oxysterol binding protein like 9)
- GARS1 (glycyl-tRNA synthetase 1)
- PHC3 (polyhomeotic homolog 3)
- VAPA (VAMP associated protein A)
- WAC (WW domain containing adaptor with coiled-coil)
- GPCPD1 (glycerophosphocholine phosphodiesterase 1)
- PIAS1 (protein inhibitor of activated STAT 1)
- CCPG1 (cell cycle progression 1)
- UBXN2A (UBX domain protein 2A)
- GNAI3 (G protein subunit alpha i3)
- ARF4 (ARF GTPase 4)
- TFG (trafficking from ER to golgi regulator)
- RALGAPB (Ral GTPase activating protein non-catalytic subunit beta)
- NCKAP1 (NCK associated protein 1)
- RLF (RLF zinc finger)
- KDM3B (lysine demethylase 3B)
- KCTD3 (potassium channel tetramerization domain containing 3)
- TAX1BP1 (Tax1 binding protein 1)
- HERC1 (HECT and RLD domain containing E3 ubiquitin protein ligase family member 1)
- DENND4C (DENN domain containing 4C)
- RYK (receptor like tyrosine kinase)
- TMEM39A (transmembrane protein 39A)
- RBM33 (RNA binding motif protein 33)
- CCNC (cyclin C)
- TIAL1 (TIA1 cytotoxic granule associated RNA binding protein like 1)
- PNISR (PNN interacting serine and arginine rich protein)
- NPTN (neuroplastin)
- ANKRD28 (ankyrin repeat domain 28)
- BTAF1 (B-TFIID TATA-box binding protein associated factor 1)
- AUH (AU RNA binding methylglutaconyl-CoA hydratase)
- ARHGAP11A (Rho GTPase activating protein 11A)
- NAP1L4 (nucleosome assembly protein 1 like 4)
- EIF2AK1 (eukaryotic translation initiation factor 2 alpha kinase 1)
- EPS8 (EGFR pathway substrate 8, signaling adaptor)
- NEK7 (NIMA related kinase 7)
- USP24 (ubiquitin specific peptidase 24)
- CKAP2 (cytoskeleton associated protein 2)
- DIDO1 (death inducer-obliterator 1)
- GADD45B (growth arrest and DNA damage inducible beta)
- CAPZA2 (capping actin protein of muscle Z-line subunit alpha 2)
- RAB18 (RAB18, member RAS oncogene family)

Decreased expression (100):
NCEH1, TMSB10, PTMA, BCL2L1, UBC, STAT1, MAML2, HSP90AA1, PTPRN2, FTL, DCBLD2, AHNAK, VCL, NFAT5, KRT18, SMURF2, LDHA, ANXA2, AGAP1, ACTN4, CTNNB1, TPT1, CEMIP, SLC12A2, KRT8,
GAPDH, HSPA5, EPCAM, RPL23, RPL35A, SLC20A2, LOC112694756, NEBL, PARP14, ZNFX1, ROCK2, EHBP1, FAT1, MX2, ZBTB20, CCND1, H1-0, ETV6, IMMP2L, PATJ, PTPRK, RALY, MYO1E, GNAS, ARL6IP1,
CTNNA1, RPS27A, YWHAB, PABPC1, PKM, PMEPA1, IFI6, PERP, ABTB2, CTNNA2, MACC1, SP100, YWHAZ, RIGI, HNRNPA2B1, PLSCR1, ZBTB38, S100A6, HSP90AB1, GMDS, CDC42BPA, RNF213, SVIL, EGR1, YAP1,
NUCKS1, FNDC3B, CANX, TOP1, NKD1, CADPS, STT3B, APLP2, NFIA, PKP4, CUX1, MYOF, LPP, IER3, HLA-A, ZC3HAV1, ACTG1, CPEB4, TXNIP, ZMYND8, KCNH8, RPS24, ZSWIM6, SMARCC1, ZFP36L2
